Organism: Homo sapiens
Source: Enrichr library Drug Perturbations from GEO
Set type: genes differentially expressed after treatment with a drug or compound
Resource: http://www.ncbi.nlm.nih.gov/geo/

Up-regulated or higher (277):
IL1R1, CD164, PTP4A2, CYB5A, PARK7, ERBB4, TCEA1, PEX2, MAN2A1, CAPN2, SELENBP1, GPRC5A, NDUFC2, RPS15, SERHL, TPT1, DNAJC12, LYPLA1, SERPINF1, ITPR1, RPL19, DCLK1, RPL27A, RPL11, NDUFB3,
MXRA8, MAT2B, VPS4B, GALNT6, CD74, CUTA, COL6A3, CD9, RPL34, CAV1, RPL13AP6, HUWE1, AGTR1, PSAP, MPHOSPH6, DPM3, C1S, CYB5R1, KLHDC2, COMMD3, A2M, UBE2L6, SERHL2, SFRP4, TCEAL4,
COL1A2, SERPINI1, RGS5, SQOR, BMI1, MORF4L2, TUFM, CEACAM6, MGST3, FTL, ATP6V1F, HBA1, C1QB, ATP6V1H, RARRES2, ASAH1, MT1E, C1orf115, ZFP36L2, FAM234B, EIF3H, HLA-C, RABAC1, MANSC1, TYROBP,
PPIC, H2AC6, COLEC12, MMP9, ATP6V0E1, PLEKHF2, APOC1, HTRA1, MPC2, QSOX1, CD24, CRABP2, GLUD1, TOMM7, NPTN, RIN2, PCOLCE, ISCU, SH3BGRL, ALDH2, MORF4L1, PPT1, WFDC2, EIF3G, PDGFD,
CD63, ADA2, VIM, S100A6, FTH1, NET1, CTSH, TCEAL1, FTH1P5, PBX1, COL3A1, SCGB2A2, AKR1C3, H3P6, SORD, RPL30, OAT, TMEM9B, P4HA1, SDCBP, REEP5, CAMK2N1, TSC22D1, UBC, SEC31B,
FABP4, UBB, PEA15, C4A, AKR1C1, RPL13A, MFSD1, NQO1, FSTL1, LAMP2, BGN, PDCD10, NBR1, FMOD, UCP2, RPS20, ALCAM, CMPK1, RPS9, MTCH1, BLVRB, RSL24D1, TNFSF10, WWP1, CCNG2,
RAB1B, OSBPL8, KIF5C, HLA-DRB5, RPS27A, COL1A1, SCP2, LIPA, NUCB2, LRP10, RBM47, MB, KRCC1, H1-2, RPS14, GATA3, CSTA, H2BC21, GPX4, TMEM176A, BEX3, IFI30, UQCR10, MMP2, PRR15L,
ALDH9A1, PRDX6, CST3, EIF4A2, FUCA1, CTSK, CLU, AKR1C2, HLA-DPB1, RPLP1, SRP9, APIP, UGT2B4, TM4SF1, TMEM59, LITAF, ATP1B1, GPNMB, RPS27, IQGAP2, FBP1, HEXB, UQCR11, SAT1, CDIPT,
SPP1, NDUFA3, HOXB2, PON3, RPS28, HLA-DRB1, TMC5, HLA-A, ATP6V0E2, ANKRD46, PGM1, TMED3, VAMP8, TPD52, APMAP, DBI, RPL9, AQP3, PFDN5, MMP12, TXNIP, ATP6AP1, S100A10, EFEMP1, CGA,
MACIR, LYZ, HBB, CLDN8, PCNP, SELENOW, NDUFB4, H2AC19, TRPS1, FABP5, LAMP1, CXADR, TM2D3, MEA1, DAZAP2, ADI1, GABARAPL2, STARD7, LUM, SPARC, BLCAP, CSTB, UGT2B28, BAMBI, GABARAP,
HLA-B, ARHGAP29, CD36, HEBP1, TMSB4X, COA3, KCNMA1, ADIPOQ, PSME1, NFKBIA, SNX3, COX8A, C3, IDH1, RPL3, CTSB, LDHB, ANOS1, SARAF, ZMPSTE24, DCN, DSTN, CARTPT, EIF1B, MAFB,
S100A11, EIF3CL

Down-regulated or lower (323):
ABAT, ABCD3, ACOX2, ACTB, ACTG1, ACTR3, AGR2, ALDOA, ANP32B, ANXA2, ARF4, ARL3, ARL6IP1, ARMCX1, ASPN, ASS1, ATF4, ATP1B3, ATP5F1E, ATP5PO, ATP8B1, BAG1, BCHE, BUB3, CA12,
CALM2, CAPZA1, CBX3, CCL19, CCN1, CCNB1, CCND1, CCT2, CCT3, CCT6A, CDK1, CEBPB, CENPU, CFL1, CHPT1, CHSY1, CKAP4, CKS1B, CKS2, CLIC1, COL10A1, COL11A1, COPB1, COX6C, CPB1,
CYAT1, CYCS, CYP2A6, CYP2A7, CYP2B6, CYP2B7P, DCPH1, DDX21, DDX39B, DDX5, DEK, DENR, DHRS2, DLG5, DSG2, DSP, DYNLL1, DYNLT1, DYNLT3, ECT2, EEF1A1, EEF1A1P9, EEF1B2, EEF1D, EEF2,
EIF3E, EIF4A1, ELOVL5, EOLA1, EOLA2, ERH, ESR1, EVL, FAM120A, FBXW12, FHL2, FKBP4, FLNB, FN1, GALNT7, GAPDH, GGCT, GJA1, GLA, GLO1, GLUL, GNG10, GRB14, H1-0, H2AZ1,
HAUS2, HIGD1A, HMGB1, HMGB2, HMGB3, HMGN1, HMGN2, HNRNPA1, HNRNPA1P10, HNRNPAB, HNRNPC, HSD17B7, HSP90AA1, HSPA1A, HSPA5, HSPA8, HSPB1, HSPB8, HSPD1, IARS1, IER3, IFI27, IFI44L, IFI6, IFIT1,
IFITM1, IFITM2, IFITM3, IGFBP4, IGHG2, IGKC, IL6ST, IMPDH2, INSM1, IRS1, ISG15, JAK1, KARS1, KCMF1, KCNE4, KLF10, KPNA2, KRT1, KRT10, KRT14, KRT18, KRT6A, KRT8, LAPTM4B, LARS1,
LDHA, LGALS3, LOC100508591, LRIG1, LRRFIP1, LUC7L3, MAD2L1, MAPT, MCM2, MCM6, MELK, MGP, MIF, MIR21, MREG, MRPL3, MSL1, MT1X, MT2A, MTHFD2, MXRA5, MYB, MYL6, MZT2A, MZT2B,
NAA50, NACA4P, NAP1L1, NARS1, NAT1, NBPF10, NBPF15, NCOA4, NDUFA1, NEK2, NHERF1, NME1, NME1-NME2, NNMT, NOTCH2NLA, NPIPA1, NPM1, NPY1R, NRIP1, NUCLEOLIN, NUP107, NUSAP1, OLA1, PABPC1, PABPC3,
PACSIN2, PALLD, PAM, PCLAF, PCNA, PDCD4, PDIA3, PDIA6, PDZK1, PFKFB3, PGAM1, PHF11, PIP, PKD1P1, PLAT, PLP2, PMP22, PON2, PPA1, PPIA, PRC1, PRR11, PSMA4, PSMD14, PSME2,
PSMG2, PTMA, PTPRK, PTPRO, PTTG1, RAB31, RACGAP1, RAN, RBBP8, RLIM, RPL12, RPL15, RPL24, RPL27, RPL28, RPL31, RPL36A, RPL37A, RPL39, RPL4, RPL41, RPL6, RPLP0, RPLP0P6, RPN2,
RPS13, RPS15A, RPS19, RPS2, RPS25, RPS26, RPS27L, RPS29, RPS3, RPS4X, RPS8, RPSA, RRM2, RTN1, S100A14, S100A7, SEC61B, SEPTIN9, SERBP1, SERPINA3, SERPINE2, SFN, SIAH2, SLC19A2, SLC25A3,
SLC25A5, SLC27A2, SLC35E2B, SLC39A6, SNRPG, SRPRB, STAT1, STC1, STC2, SUB1, TAGLN2, TBCA, TFF1, TFF3, TFRC, TGFBI, TIMP3, TMA7, TMED9, TMEM14A, TMSB10, TNPO1, TOMM20, TOP2A, TPBG,
TPM1, TRMT5, TSPAN13, TTLL12, TUBA1A, TUBA1B, TUBA1C, TUBB, TUBB4B, TYMS, UBE2C, UGCG, UGDH, UQCRQ, VAV3, VPS35, XBP1, XIST, XPO1, YME1L1, ZBTB18, ZNF721, ZWINT

Gene set: letrozole 3902 human GSE5462 sample 3097
Study: GSE5462
